ACSS1
Homo sapiens, Harmonizome dataset LINCS L1000 CMAP CRISPR Knockout Consensus Signatures

acyl-CoA synthetase short-chain family member 1. This gene encodes a mitochondrial acetyl-CoA synthetase enzyme. A similar protein in mice plays an important role in the tricarboxylic acid cycle by catalyzing the conversion of acetate to acetyl CoA. Alternatively spliced transcript variants encoding multiple isoforms have been observed for this gene. [provided by RefSeq, Nov 2011] (NCBI Entrez Gene Database, 84532)

Link: https://ncbi.nlm.nih.gov/gene/84532
Set type: gene perturbation
Association: gene-gene associations by differential expression of gene A following perturbation of gene B
Measurement: gene expression by L1000 assay

Increased expression (249):
CXCL14, MAP7, CCN2, VNN1, MEF2C, CASP10, CXADR, MAGEA3, STK10, PLXNC1, RPS4Y1, EIF1AY, HSD17B2, KDM5D, JCHAIN, FST, DDX3Y, TAGLN, IKBKE, POU2AF1, ACOT9, CXCL11, CXCL10, KRT14, IFI44L,
CCP110, ALDH1A1, LGALS1, TCEAL9, GIMAP6, CYTIP, NFKBIE, F2R, KLF6, CXCL9, ANO10, ELF5, ZMYND8, FABP7, STX3, SPINK2, SORL1, NID1, CCNA2, FABP4, PRR7, PODXL, RFTN1, HPCAL1, ST6GALNAC5,
DGKZ, GALNT6, HMGCS2, CPE, GIMAP4, TRIM14, PMM2, TACSTD2, NFE2L3, CLEC2B, TNFRSF17, MGAT4B, KLK5, ADAMDEC1, RB1, MYO6, CCL8, UGT2B17, SLC75A1, SERPINA1, MARCKS, TACC1, HOPX, ERG, SLC38A1,
CHI3L1, PDZD2, ATP8B1, DACH1, PIP5K1B, QPRT, MAGEA12, SLAMF7, TFEC, GGCT, LY96, KIF3B, PXDN, GBP1, ITGA6, NEAT1, MFAP5, PERP, TLR4, BTG3, THY1, F2RL1, CD200, SWAP70, VPS37B,
OAS3, PPFIBP2, IL18, SCAND1, ATF3, CD36, COL10A1, ADAT1, HLA-DQA1, CHST12, KRT5, MERTK, GLS, CYBB, CD52, PLEKHM1, ORM1, PPFIA1, IL27RA, ZKSCAN1, GASK1B, ALCAM, LAMA2, NCAPD2, C4BPA,
NTRK2, TM4SF1, ANK3, RASGRP3, PAWR, MELK, TOX3, GRAMD1C, PIM2, GUSBP3, FAR2, ADARB1, ANXA5, BTBD3, RAP1GAP2, OAS1, SGK1, C1orf115, FEN1, CPB1, DRAM1, DDX21, COL3A1, IKZF1, RAPGEF4,
CKAP4, DHRS2, PIEZO1, HPRT1, RRM2, BST2, UBE2G2, CD48, PDGFRA, NTAN1, PHACTR2, DUSP1, PAK1, TMEM204, UGT2B15, BEX3, TRAF3IP2, THBS2, RRS1, OSBPL10, TADA2A, PRR11, PEA15, GABRB1, NPTX2,
PEG10, SNX10, CD163, CTSS, KCTD12, CRIM1, HNRNPM, IRAK1, COL4A3, IFNGR1, ZNF160, IER5, TYMS, SLC1A1, CCR2, DCN, CD34, IVD, PLK2, MCTP1, FBLN5, SFTPB, RNASE1, CYP2J2, CD69,
CLTA, REV3L, GPR171, RPS6KA2, TFDP1, LPIN1, DOCK9, FLI1, XYLT1, TSPO, TPD52, CTNND1, PTGER2, SGMS1, CDS1, SPINK1, ROPN1B, EIF3G, OXA1L, TIMP3, FAM30A, KLF13, NR2F1, FADD, FOXF2,
SLAMF1, PELI1, SCGB1D2, NDUFS7, LUM, ZWINT, NELL2, EPB41L3, POSTN, WIPI1, ISG15, SUB1, C4BPB, ABHD4, LAPTM4B, HIP1, ADH1B, PADI2, PCSK1N, SPRY1, SV2A, RSAD2, C1QA, MAEA

Decreased expression (249):
IGFBP5, STEAP1, SMC1A, CHP1, MT1M, TNC, UCHL1, ADI1, ALDH1A3, CXCL3, TGFBI, SLC4A4, PLOD2, XIC, G0S2, DES, DIP2C, C14orf132, MT1X, PPP1R1A, NEFH, CXCL1, BAG2, CNPY3, SORD,
GPRC5A, NMB, SNHG32, EPHX1, TGM2, CYP1B1, CXCL5, ADIRF, ACP3, COCH, PENK, CHKB, MT1G, EYA2, THBD, OPHN1, EPHB2, KLK11, VCAM1, GPC4, SPOCK1, AOC1, ASS1, ABCC4, IL6,
GREB1, NIBAN1, MMP12, MATN2, HILPDA, CNN1, DEPTOR, TIMM9, COX7A1, CNTN1, RGS10, SLC24A3, NID2, FADS1, STC1, PELI2, SMOX, MGP, MSMB, PDZRN3, PPP1R3C, NPY, TCTN2, OLFML3, CRIP1,
BACH2, SERPINA3, IGFBP2, ARG2, TFF1, MAP1A, BIK, PHLDA2, SLC16A4, NPY1R, TSPAN8, MLPH, SRPX2, RUBCNL, JARID2, CTNNAL1, TFDP2, NKX3-1, PCP4, SCEL, XPO7, TFPI, GFPT2, MT1F, PPBP,
KLK3, HOMER2, SCUBE2, PTGER3, LOXL2, LTBP2, GALNT7, TSPYL5, CRYL1, VEGFA, SVIL, LGALS3BP, SYNDIG1, TCIM, CDKN1C, ENO2, MT1H, MYO1C, ACSF2, KLK2, SINHCAF, TBXA2R, SERPINB1, PLAAT4, PRDX2,
BASP1, MXRA8, MT2A, GRIK2, GPX7, PTGDS, SETBP1, SMYD3, ITGB3, DIRAS3, NME4, MME, AGO2, STK39, TNS1, JAK1, ITGA5, ST18, NDRG1, CFI, SORBS1, PRAME, IFITM1, RAMP1, ENPP2,
PRKCA, AFF1, PATZ1, TLCD3A, CYTL1, PRF1, CXCL6, PRPF4, LARP6, OFD1, COL21A1, CFB, MAL, PSMB9, NBL1, WNT5A, NCAM1, GJA1, AHNAK2, PEBP1, IRS2, C1orf54, PLA2G2A, GALNT12, MMP1,
HS3ST3A1, PLTP, ZDHHC4, NOTCH3, ITGB4, SH3YL1, SLC2A1, CA12, CST6, DNM1L, NUDT11, GABARAPL1, BCL2A1, SIGLEC15, BPGM, CHN2, GRB14, MEIS2, DLEU1, HSPA12A, PCCA, RLIG1, VLDLR, LHPP, MGAT4A,
CXCL8, CTPS1, SCD5, SRPX, HS3ST1, ZDHHC6, IL1RN, SOBP, ZHX2, TPM2, LIPT1, COQ8A, SPARCL1, LTF, EFEMP1, PRKD1, CALB1, GALNT1, SEC14L2, CENPE, GOLPH3L, SNCAIP, MCUR1, GTF2IRD1, CNOT4,
GOLM1, GDI2, WWOX, GPRASP1, RAB23, ZNF423, ZMYM2, GPD1L, DNAJB9, INSM1, HSPB7, ALDH2, CTSB, DHRS7, LCN2, CYRIA, TCEAL2, TAC1, TCF25, GUCY2C, PFKFB3, LRP4, SH3BGR, SLC13A3
